Silenced gene: HSFX4
Species: Homo sapiens
Database: CM4AI KOLF21J CRISPRi Gene Perturbation Atlas, Harmonizome

Up-regulated genes (258):
A3GALT2, AANAT, ABCA8, ABCG5, ABHD2, ACER1, ACOT2, ADAMTSL5, ADRA1B, AGGF1, AGT, ANKRD30A, ANKRD34A, ANO1, ANXA8, APBB1IP, ARHGEF4, ARMH2, ASB15, ASCL1, ASPA, ATP10B, B4GALNT2, BARHL1, BCOR,
BDKRB1, BSND, BTBD9, C10orf105, C10orf53, C19orf38, C1QL3, C1QTNF2, C3orf80, CABLES1, CALHM1, CCDC183, CCDC83, CCDC87, CCN3, CCNB3, CD48, CD8B2, CDC20B, CDH17, CELF1, CEMP1, CEP112, CES3, CFAP47,
CHADL, CIBAR2, CLEC2B, CLEC4A, CMTM2, COX4I2, CPB2, CST11, CSTA, CSTF3, CTSE, CX3CL1, CYP17A1, DAD1, DCAF12L2, DDX28, DEFB131B, DHX35, DNAAF6, DND1, DOK2, DST, DUOX2, EDAR, EDDM3A,
EDN3, EFCAB3, EFCAB8, EFR3B, EGR3, EIF5A2, ELOB, ELOF1, ELOVL3, EMILIN1, ERAS, ERLEC1, EXOC3L1, FABP12, FAM171A1, FARSB, FETUB, FSTL1, FXYD3, GABRB2, GAL3ST2, GALR3, GH2, GJA5, GNLY,
GNPDA1, GOLGA6L4, GPR22, GPR68, GPRC5D, GRIN1, GRP, GSTA1, GTF2A1L, H2BC26, HADHA, HBB, HEPHL1, HGFAC, HLA-DQA2, IGFL2, IHH, IL1A, IL26, IP6K3, IRX1, ITPKA, IYD, KCNJ1, KCNK17,
KCNN2, KHDC1L, KIAA0586, KLC3, KLHL1, KLRF2, LAG3, LAMB4, LHFPL7, LMTK2, LMX1A, LPA, LRRC43, LRRN4CL, LY6G6C, LY6L, LY86, MAB21L2, MARCOL, MCCD1, MECP2, MIA, MLN, MRLN, MSL2,
MUC5B, MYBPHL, MYOCOS, NAT2, NBEA, NBPF8, NLRP2, NPIPB9, NTN5, NUTM2A, OLIG1, OOEP, OR52H1, OTOS, PBX1, PCDHB11, PCDHGB7, PECAM1, PHOSPHO1, PKD1, POF1B, POTEI, PRAG1, PRR35, PTGDR,
PTPRT, RAI1, RBBP8NL, RCAN2, RD3, RELL2, RFPL3, RHBDD3, ROPN1B, RRP8, RS1, RTL10, RTL9, RTP4, S100A14, S100A3, SAMD13, SAMD5, SAMM50, SELENOO, SERPINA1, SERPINB2, SERPINE1, SH2D5, SHCBP1L,
SHISA9, SIX3, SIX6, SLC16A1, SLC22A16, SLC22A6, SLC26A1, SLC2A5, SLC35F2, SLC35G2, SLC37A2, SLC39A4, SMIM31, SMIM5, SNCAIP, SOX18, SOX7, SPACA6, SPATA22, SPMIP3, SPX, STING1, SYNE3, SYNGR4, TAFA5,
TBX1, TBX20, TCF12, TDRD9, TEKT2, TEX10, TEX101, TGM3, TGM6, THEMIS, TLR6, TLR7, TMCO2, TMEM132E, TMPRSS3, TNFRSF9, TRMT1L, TTR, TXLNB, TYMP, UTS2, WDR87, WFDC10A, XCR1, YPEL1,
ZCCHC12, ZIC4, ZNF184, ZNF556, ZNF706, ZNF726, ZNF789, ZPLD1
